Gene set: γ-Oryzanol_HepG2/C3A
Species: Homo sapiens
Database: Harmonizome dataset Tahoe Therapeutics Tahoe 100M Perturbation Atlas
Description: γ-Oryzanol perturbation in HepG2/C3A cell line (Tahoe Therapeutics)
Set type: drug perturbation
Association: gene-drug perturbation associations by differential expression of gene following drug perturbation
Measurement: gene expression by RNA-seq

Increased expression (100):
IGF2 SERPINE1 SERPINA3 SERPINA1 C3 PABPC1 DSPP TF VEGFA FBF1 CCL20 LYZ EIF3A PTTG1IP VPS54 SRRM1 JMJD1C KTN1 CPE KIF5B RBM25 ITPR2 EML4 CCNL1 DDIT4
GPAM PSME4 PTBP3 PRRC2C BHLHE40 ANXA5 RPS12 HSP90B1 TNFAIP3 APOA2 PEG3 RPS3 PTPRM APOA1 SETD5 MDM2 ID2 ATP1A4 RPS6 TAX1BP1 MAN1A1 PTPN12 NFKBIA FTL PCM1
GOLGA4 EPB41L2 FTH1 MT2A DSTN APOB TOP2A B2M NEDD9 NACA PPIG CAMK2N1 BCLAF1 ICAM1 ELL2 NFAT5 RBPJ MATR3 RB1CC1 EEF2 SCAF11 TMED2 WDR45B PRAG1 RPS2
TFPI MKI67 SF3B1 SFTPA2 LSM14A BTAF1 OPTN MALT1 SLC23A1 RPLP0 ERRFI1 FNDC3B DLC1 TLK1 AMBRA1 DENND4A LCOR NCOR1 DNAJA2 RSRC2 KLF6 RICTOR A2M PDS5A GSPT1

Decreased expression (100):
AKAP12, SAMD4A, ASPH, ITGA2, ATXN1, GBE1, PLCB1, RPS27A, GPC6, UBC, ENO1, FRMD5, HSPA5, MAML2, GMDS, AGAP1, TMSB10, ZBTB20, RERE, PDLIM5, MAGI2, EHBP1, SLC38A2, NPAS2, LRMDA,
AHNAK, GAPDH, DCBLD2, RPL23, LOC112694756, SVIL, RNF213, EXT1, INTS6, ATP10A, DST, IGFBP1, CTNNA1, FAM107B, PITPNC1, GPC3, FLNB, CHST15, RIGI, ZMYND8, STAT1, TRIO, FMNL2, JUN, SMAD3,
VCL, MCL1, MYH9, APLP2, RAD51B, PRKCA, DOCK4, HDAC4, RPS24, FN1, LPP, HNRNPA2B1, KDM4C, SUPT3H, AGO2, CANX, IMMP2L, PARP14, EIF4G3, DTNA, IGF1R, KDM3A, FOXP1, SP100, PLXDC2,
EPAS1, TBC1D22A, ERN1, ATP1B1, SNTB1, MX2, DNAH17, PARD3, CRIM1, NAP1L1, HMGA1, MARCKS, KIAA1217, RPLP1, EIF4A1, ERO1A, ADARB1, LRRTM4, GRB10, PLIN2, EIF2AK2, KYNU, KDM4B, FAT1, NABP1
